MGS888 Murine age4wk hindlimb laminin a2 deficient v WT GSE12049
Mus musculus, Enrichr library SysMyo Muscle Gene Sets

Study: GSE12049
Set type: genes differentially expressed in disease samples or models against controls
Resource: http://sys-myo.rhcloud.com/

Down-regulated or lower (135):
- 2310040G24Rik (RIKEN cDNA 2310040G24 gene)
- 2310047D07Rik (RIKEN cDNA 2310047D07 gene)
- 2310065F04Rik (RIKEN cDNA 2310065F04 gene)
- 6430571L13Rik (RIKEN cDNA 6430571L13 gene)
- Acyp1 (acylphosphatase 1)
- Acyp2 (acylphosphatase 2, muscle type)
- AI464131
- Aimp2 (aminoacyl tRNA synthetase complex-interacting multifunctional protein 2)
- Aip (aryl-hydrocarbon receptor-interacting protein)
- Alas1 (aminolevulinic acid synthase 1)
- Alg3 (ALG3 alpha-1,3- mannosyltransferase)
- Apip (APAF1 interacting protein)
- Aqp1 (aquaporin 1)
- Atp1b2 (ATPase, Na+/K+ transporting, beta 2 polypeptide)
- BC023829
- BC048679 (cDNA sequence BC048679)
- Bpgm (2,3-bisphosphoglycerate mutase)
- Bsg (basigin)
- C2cd2 (C2 calcium-dependent domain containing 2)
- Calm3 (calmodulin 3)
- Cgrrf1 (cell growth regulator with ring finger domain 1)
- Chac2 (ChaC, cation transport regulator 2)
- Chchd10 (coiled-coil-helix-coiled-coil-helix domain containing 10)
- Cib2 (calcium and integrin binding family member 2)
- Clybl (citrate lyase beta like)
- Cmbl (carboxymethylenebutenolidase homolog)
- Cox7a1 (cytochrome c oxidase subunit 7A1)
- Cptp (ceramide-1-phosphate transfer protein)
- Cyp27a1 (cytochrome P450, family 27, subfamily a, polypeptide 1)
- Ddo (D-aspartate oxidase)
- Dmac2l (distal membrane arm assembly component 2 like)
- Drap1 (DR1 associated protein 1)
- DUSP13
- Dusp14 (dual specificity phosphatase 14)
- Ecrg4 (ECRG4 augurin precursor)
- Egflam (EGF-like, fibronectin type III and laminin G domains)
- Emid1 (EMI domain containing 1)
- Fitm1 (fat storage-inducing transmembrane protein 1)
- Flad1 (flavin adenine dinucleotide synthetase 1)
- Frzb (frizzled-related protein)
- Fxyd1 (FXYD domain-containing ion transport regulator 1)
- Gdap1 (ganglioside-induced differentiation-associated-protein 1)
- Gm16364 (predicted gene 16364)
- Gm6419 (predicted gene 6419)
- Gmpr (guanosine monophosphate reductase)
- Got1 (glutamic-oxaloacetic transaminase 1, soluble)
- Gpt2 (glutamic pyruvate transaminase (alanine aminotransferase) 2)
- Grem2 (gremlin 2, DAN family BMP antagonist)
- Higd2a (HIG1 domain family, member 2A)
- Hikeshi (heat shock protein nuclear import factor)
- Hsbp1l1 (heat shock factor binding protein 1-like 1)
- Idh3a (isocitrate dehydrogenase 3 (NAD+) alpha)
- Igfbp5 (insulin-like growth factor binding protein 5)
- Il4i1 (interleukin 4 induced 1)
- Kbtbd13 (kelch repeat and BTB (POZ) domain containing 13)
- Kcna5 (potassium voltage-gated channel, shaker-related subfamily, member 5)
- Kcng4 (potassium voltage-gated channel, subfamily G, member 4)
- Kctd15 (potassium channel tetramerisation domain containing 15)
- Kera (keratocan)
- Klhl8 (kelch-like 8)
- Lingo3 (leucine rich repeat and Ig domain containing 3)
- Lrrc38 (leucine rich repeat containing 38)
- Lrtm1 (leucine-rich repeats and transmembrane domains 1)
- Lyrm1 (LYR motif containing 1)
- Macir (macrophage immunometabolism regulator)
- Malsu1 (mitochondrial assembly of ribosomal large subunit 1)
- Map2k6 (mitogen-activated protein kinase kinase 6)
- Mlf1 (myeloid leukemia factor 1)
- Mmachc (methylmalonic aciduria cblC type, with homocystinuria)
- Morn2 (MORN repeat containing 2)
- Mrpl34 (mitochondrial ribosomal protein L34)
- Mrpl36 (mitochondrial ribosomal protein L36)
- Msrb2 (methionine sulfoxide reductase B2)
- Mtfp1 (mitochondrial fission process 1)
- Mtfr1 (mitochondrial fission regulator 1)
- Mtln (mitoregulin)
- Mtus1 (mitochondrial tumor suppressor 1)
- Mylk4 (myosin light chain kinase family, member 4)
- Nabp1 (nucleic acid binding protein 1)
- Ndufaf4 (NADH:ubiquinone oxidoreductase complex assembly factor 4)
- Ndufaf5 (NADH:ubiquinone oxidoreductase complex assembly factor 5)
- Ndufaf6 (NADH:ubiquinone oxidoreductase complex assembly factor 6)
- Ndufc1 (NADH:ubiquinone oxidoreductase subunit C1)
- Nmnat1 (nicotinamide nucleotide adenylyltransferase 1)
- Nr4a1 (nuclear receptor subfamily 4, group A, member 1)
- Ntmt2 (N-terminal Xaa-Pro-Lys N-methyltransferase 2)
- Osgepl1 (O-sialoglycoprotein endopeptidase-like 1)
- Pfkfb1 (6-phosphofructo-2-kinase/fructose-2,6-biphosphatase 1)
- Pgm2 (phosphoglucomutase 2)
- Phka1 (phosphorylase kinase alpha 1)
- Phkg1 (phosphorylase kinase gamma 1)
- Phyh (phytanoyl-CoA hydroxylase)
- Plaat1 (phospholipase A and acyltransferase 1)
- Plcd4 (phospholipase C, delta 4)
- Plpp7 (phospholipid phosphatase 7 (inactive))
- Ppm1j (protein phosphatase 1J)
- Prkab2 (protein kinase, AMP-activated, beta 2 non-catalytic subunit)
- Pstk (phosphoseryl-tRNA kinase)
- Pygm (muscle glycogen phosphorylase)
- Rab3a (RAB3A, member RAS oncogene family)
- Rdh14 (retinol dehydrogenase 14 (all-trans and 9-cis))
- Reep1 (receptor accessory protein 1)
- Rmdn1 (regulator of microtubule dynamics 1)
- Rpl3l (ribosomal protein L3-like)
- Rxrg (retinoid X receptor gamma)
- Sack1d (scaffolding CK1 anchoring protein D)
- Sdr39u1 (short chain dehydrogenase/reductase family 39U, member 1)
- Sgk1 (serum/glucocorticoid regulated kinase 1)
- Slc25a11 (solute carrier family 25 (mitochondrial carrier oxoglutarate carrier), member 11)
- Slc2a12 (solute carrier family 2 (facilitated glucose transporter), member 12)
- Slc37a4 (solute carrier family 37 (glucose-6-phosphate transporter), member 4)
- Slc41a3 (solute carrier family 41, member 3)
- Slco3a1 (solute carrier organic anion transporter family, member 3a1)
- Smco1 (single-pass membrane protein with coiled-coil domains 1)
- Smco4 (single-pass membrane protein with coiled-coil domains 4)
- Smim26 (small integral membrane protein 26)
- Smox (spermine oxidase)
- Sorl1 (sortilin-related receptor, LDLR class A repeats-containing)
- Sox6os (SRY (sex determining region Y)-box 6, opposite strand)
- Stxbp4 (syntaxin binding protein 4)
- Tbc1d10c (TBC1 domain family, member 10c)
- Tbc1d7 (TBC1 domain family, member 7)
- Tdrp (testis development related protein)
- Tigar (Trp53 induced glycolysis regulatory phosphatase)
- Tmem126a (transmembrane protein 126A)
- Tmem38a (transmembrane protein 38A)
- Tmod1 (tropomodulin 1)
- Tmod4 (tropomodulin 4)
- Tmtc1 (transmembrane and tetratricopeptide repeat containing 1)
- Tuba8 (tubulin, alpha 8)
- Tubg1 (tubulin, gamma 1)
- Ube2n (ubiquitin-conjugating enzyme E2N)
- Ucp1 (uncoupling protein 1 (mitochondrial, proton carrier))
- Ucp3 (uncoupling protein 3 (mitochondrial, proton carrier))
- Wfdc1 (WAP four-disulfide core domain 1)
